Organism: Homo sapiens
Source: Enrichr library LINCS L1000 Chem Pert Consensus Sigs
Set type: genes differentially expressed after treatment with a drug or compound
Resource: https://maayanlab.cloud/sigcom-lincs/#/Download

Up-regulated or higher (242):
LPL MYCN SPINT2 ZNF124 HNRNPL NFAT5 POLR2A PMP22 NOX1 ENPP4 SULF1 ADRB2 LSM2 MPO BEX4 HAT1 DKK3 LSM3 G3BP1 UQCR11 NKX3-1 ASRGL1 C2CD2 G0S2 GREM1
EFNB2 PDZRN3 HBB HSD11B1 RRS1 MLPH AP1S1 BCL2A1 PFDN6 EXPH5 FOXF1 WNT5A IFI6 ARHGEF5 MST1R KRT23 VAT1 FERMT1 PDLIM4 TMEM47 IL1R1 TARP FMOD SELENBP1 LCN2
KLK11 THBS1 RIOX2 CDCA4 SLCO1B3 LGALS1 RHOBTB3 SMAD5 ZW10 LEF1 SLIRP LTBP1 BPI UGT2B28 FAM111A MAF AQP1 ALDH1A3 TMEM164 SLC25A37 TECR SERPINB1 POLR2I MID1 EREG
PTGER2 PRR5L INTS6 MT1F HMGA1 SLC25A11 TAF15 TACSTD2 VDAC1 FXYD5 ELF4 ODC1 EHD3 ATIC DNAJB1 ID4 CDC42EP3 IFITM1 MMP3 CASP2 NEBL KCNJ2 WFDC2 ANXA1 LEPROTL1
PNN CLC JRKL AQP3 DKC1 ZBTB20 IL1RN LXN ISL1 ZNF93 TGIF1 PCP4 LARP6 CRISP3 ACP5 FOLR1 ZNF232 ZNF117 PRDX2 PLAU CNOT9 ATP10B ARMCX1 TPBG SYNJ2
DHCR24 COX6B1 IFITM3 SLC47A1 LGALS3BP MX1 HSPH1 CNOT4 STC1 NR1D2 VRK2 ECM1 OPHN1 QDPR AMOTL2 RNF167 PRMT1 CLIC1 MMP7 RELN RPA3 MRPS2 IFIT5 NOTCH1 CFB
LMNB1 AUTS2 STK26 CBFB ST6GALNAC5 CAB39 ALDH5A1 CDC20 SH3BGRL3 PAX6 PCK1 CHI3L1 FMO1 CEP70 IGLL1 ADGRG1 COL9A2 IFITM2 CEACAM8 MAMLD1 WLS RBM12B CREB3L2 LTBP2 PRRC1
CIAPIN1 SFRP1 NOL3 FABP5 MGLL ATP5ME CD96 LRRC32 NDUFB2 SLC25A14 AK1 ISG15 CEACAM6 TMEM260 DFFB CD82 HERC6 BID IL17RB MT1E ACAT2 DBI CEP57 ROBO1 FCN3
CHP1 AURKA ZNF177 ENO1 ANGPTL2 SCD5 ENC1 PRELP MT1G HBD GPNMB CHRDL1 PSMB6 POGK SF3A2 ENPP2 RUBCNL PGAM1 PDZD8 KRT19 MT1H CRYAB MCUR1 MMP12 CST6
STC2 ADIRF CTSZ FRZB TLN1 MOXD1 FTO OAS2 SNRPF CKLF GPSM2 TNFRSF11B DLST FN1 SLC46A3 XRCC5 IFIH1

Down-regulated or lower (246):
A2M, ABHD3, ACOT9, ACSF2, ACSL1, ADAM9, ADCY2, AGR2, AIM2, AKAP13, AKAP7, AKAP9, AMDHD2, APOD, APOL1, ARFGAP3, ARPP19, ASPH, ATF3, ATP6V1H, BAMBI, BASP1, BEX1, C1QA, C1QB,
C3, CAPN2, CAPZA2, CCNB1, CCNL1, CD14, CD36, CD46, CD55, CDKN1A, CHST15, CHST2, CIAO3, CLCN3, CLEC2B, COL3A1, COL5A1, COL5A2, CORO1A, CPVL, CRKL, CTR9, CTSB, CX3CR1, CXCL9,
CYFIP1, CYP1B1, DAP3, DDIT4, DEGS1, DEPP1, DHRS2, DHRS7, DLK1, DMD, DNAJC12, DPYD, DST, ECI2, EIF2AK3, EIF2S2, EIF5B, ELOVL2, ELOVL5, ELP1, ERBIN, F13A1, FABP4, FAM3C, FBXW7,
FCGBP, FGL2, FUCA1, FYB1, GADD45A, GAREM1, GBP2, GNAQ, GNG11, GNS, GOLGA8A, GOLM1, GPAA1, GPRC5B, GRB2, GRB7, HECA, HERC1, HEY1, HLA-DQB1, HMG20B, HMOX1, HOXB6, HOXB7, HOXC6,
HSPA13, IFRD1, IGFBP1, IKZF1, IL32, IL6, INPP5F, ISG20, ITPR1, JAG1, JMJD1C, JUN, KCTD12, KIF5B, KLF10, KLF4, KLF6, KPNA2, LAMC1, LHFPL6, LRRC15, MAFB, MAP3K8, MARCKS, MCL1,
ME2, METTL9, MFAP5, MOAP1, MRTFB, MS4A6A, NAMPT, NAP1L3, NDFIP1, NEFM, NEK7, NHERF1, NID1, NID2, NNMT, NPTN, NPTX2, NRN1, NUSAP1, OLFM1, OPN3, P4HB, PACSIN2, PACSIN3, PAIP1,
PCSK5, PDCD10, PDGFD, PEG10, PELI1, PLA2G15, PLOD1, PLPP1, PLS3, PNMA1, POSTN, PPA1, PPP4C, PRAME, PRKAR2B, PRKD3, PSCA, PTGER4, PTX3, PUF60, RAB29, RAPGEF2, RASSF4, RB1CC1, RBM3,
RBM34, RBM47, RGS10, RGS16, RGS2, RGS4, RGS5, RHOB, RNASET2, RNF11, RPN2, RRAGC, SAP30, SCAND1, SCPEP1, SEC14L1, SEC24B, SELENOP, SEPHS2, SERPINB3, SERPINB4, SERPINI1, SGK1, SH3TC1, SIX2,
SLC2A10, SLC2A5, SLC30A5, SLC38A1, SMAD1, SMAD2, SMCO4, SNAP23, SOBP, SPARC, SPARCL1, SPINK2, SPON1, STK17A, STUB1, STXBP1, SULT1A1, SYNM, SYT1, TBC1D8, TES, TFF1, TIPARP, TM9SF3, TMEM131,
TMEM176A, TMEM176B, TMT1A, TNFSF10, TNIP1, TOB1, TP53BP2, TSNAX, TUBB2A, TUBB2B, TUBB6, TXNDC9, TYMP, UBE2A, USP15, VEGFA, VNN1, VPS28, WASHC4, WT1, ZNF277

Set: L-745870
